# CPC006 PC3 24H-BRD-K68548958-20.0

Organism: Homo sapiens
Source: Enrichr library LINCS L1000 Chem Pert
Set type: genes differentially expressed after treatment with a drug or compound
Resource: https://clue.io/

Up-regulated or higher (129):
AASS ABCF2 ADAMTS7 ADCYAP1 ADSL ALOX5AP AMDHD2 ANGEL2 ANGPT2 ANXA2P1 ANXA2P2 AOX1 AP1S1 APOE ARID5B ATP1A1 ATP2C1 ATP6V0E1 ATXN10 AVEN B3GNT1 BAP1 C11orf71 C5 CAPN10
CAPN9 CAPRIN1 CASKIN2 CASQ1 CAV2 CCDC144A CCDC59 CCDC86 CCKBR CCL17 CCND2 CD8B CDC42 CFH CFLAR CHKB CHRNA2 CLN3 CTNNAL1 CXCR4 CYLD DNMT1 DTX2 DUSP22 EI24
EMC7 ENDOD1 ENTREP3 ESR1 EXOSC4 FRMD4B FSD1 FUBP1 FUT1 GAS7 GCLC GJD2 GPR107 GRIK1 GRM5 GTPBP8 H2BC4 H4C4 HEMK1 HIGD1B HOMER2 IFT122 IL16 INF2 ITGB1BP1
ITGB3BP ITPR1 JPT2 KCNH6 KLHL26 L1CAM LAP3 LONP2 MARS1 MLEC MRM2 MTCL1 NALF2 NFATC4 NOS3 NPHP4 NR4A3 ODR4 PHKB PKP3 POLR1HASP PRCP PROM1 PRR14 PTPRF
RAD50 RNF167 SMC1A SMNDC1 TAF1A TAF1D TBC1D1 TCP11L1 TG TMEM97 TSKU UBQLN2 UGGT1 UGT8 WASHC3 XPNPEP1 YME1L1 ZNF148 ZNF821 ZNF839 ZNF84 ZNF93 ZNHIT1 ZNHIT3 ZNRF4
ZP2 ZPBP ZRSR2 ZYX

Down-regulated or lower (124):
ARPP19 EGFR CES3 EPS8L2 AMH PTK2B COL4A6 COA1 CFHR4 GUCY1A2 FERMT2 CBFA2T2 ATP5MJ CNTLN HSP90AA1 DHRS2 ATP8B4 CIZ1 FBLN1 ACYP2 ATP6V0A2 ARHGDIB HNRNPA1 TIMM17B HMGCS1
EML3 CD24 CD59 CYP2D6 RIGI DCAKD KLF3-AS1 DEGS1 PSME2 AMZ2 KNOP1 LSR EIF4EBP1 CDKL3 FGF18 CASP2 GRM8 ARL2BP CDKL5 CYP19A1 TFDP1 THAP11 ATP6V0A1 STAMBP KCNQ1
HSD17B12 AMBN WDR26 CCDC33 APAF1 APOOL STK38 PRUNE1 GFI1B CLTA HROB EIF4ENIF1 CNTNAP1 HHEX DPY19L2P2 DAXX CES2 BTN3A1 NGRN BLK STAT5B AGGF1 RPN1 FPGT H1-1
DUSP3 SIRT5 COL8A1 HDLBP PRDX6 CASK NCK2 DNPH1 NRG1 COL5A1 CCPG1 PUM2 CD47 ZC2HC1C DNAJC4 FOLH1 NENF FAM20B ADCY1 FRAT2 NOTCH1 GOLPH3 EVX1 FPR3 CDC16
ADAM5 CD86 JMJD6 ACTB CASP10 DDX6 ADCK2 CALD1 AKAP6 CHST3 APC2 CENPC MYL9 ANXA5 GRK3 OXCT1 FHL1 DDB2 BAG5 GRTP1 ARSL PTGER4 FGFR2 ASB1
